Organism: Homo sapiens
Source: Harmonizome dataset CMAP Signatures of Differentially Expressed Genes for Small Molecules
Set type: small molecule perturbation
Association: gene-small molecule associations by differential expression of gene following small molecule perturbation
Measurement: gene expression by microarray

Increased expression (99):
ARVCF, DIO2, PIP5K1A, APAF1, IFI27, GRM2, CRISP2, CCR2, BIN1, KCTD12, PDLIM5, ABHD8, COMT, CPNE7, LAT2, COL8A1, MAPK7, CCN3, MTA2, PLIN2, LMO4, HLA-DQB1, LDLRAD4, ZFP36L1, DMP1,
THSD4, PIN1P1, MADCAM1, FGFBP1, NFIB, PHLPP2, L1CAM, CILP, SH2D3C, SLC16A5, SAYSD1, ASIC1, NPR3, PARVA, RBMS2, DNAJA4, PKP2, LDB3, CASP2, PHF1, ARHGEF6, RPL7, KCNJ5, GLYR1, CAPN10,
FLJ11710, TCF3, TRIL, BCL2L10, GSK3A, LMTK1, OR2F1, DNAJC24, WAPL, CDKN2A, NXPH4, SPIB, NEU3, KIF25, ANGPTL4, XRCC6, MAPK8IP3, ADAP2, NRG1, CYP2D6, TCF25, GGA1, CDA, PARP3, ATN1,
TASL, MAN1C1, ABCA7, TPM2, CBLIF, NF2, GAS7, ICAM2, ERO1B, TSC2, PRDM12, DHX34, MT1E, RORC, CNTNAP1, IL1A, NOS1, PCSK2, CTNNA2, TMBIM1, RNF122, FGFR1, GUSBP3, SIGLEC7

Decreased expression (100):
A1CF, ALOX15, AMPD1, ANKRD26, ATP6V0A4, BMP3, BST2, BTBD8, C5AR1, CBL, CBX8, CCDC71, CD34, CD3D, CD8A, CHRNA6, CRIP1, CTIF, CYP2B7P, DAAM2, DLL3, ENO3, FAM114A2, FAM30A, GADD45G,
GCNT2, GFI1, GLDC, GPR157, HHAT, HMGB3P1, IBSP, INPP5J, ITGA3, KCNK5, KCTD7, KLK8, KRT15, LCP1, LGALS4, LHPP, LMTK2, LYL1, LZTS3, MAGI1, MAL, MAP2, MAPK8IP1, MCOLN3, MFGE8,
MPG, MUC3B, NAA80, NDE1, NKAIN1, NXPE3, ODAD2, PIGN, PLK3, PMCH, POM121, POU4F2, PRSS53, PTPRS, RAMP1, RARS1, RBM42, RCAN3, RPGRIP1L, RPS14P3, SCGB2A2, SECTM1, SEMA7A, SERPINB8, SETD1B,
SIRT4, SKAP1, SLC12A8, SLC25A21, SLC25A40, SLC52A1, SLC7A2, SMC6, SMCO4, SNRPC, SPATA2L, TBC1D2, TFDP3, TGFBRAP1, TH, THRB, TMEM40, TNFSF9, TRIM36, TSC22D4, WDR33, WNT16, ZFHX2, ZNF41, ZSWIM1

Gene set: PHA-00745360-3910
